Organism: Homo sapiens
Source: Harmonizome dataset GEO Signatures of Differentially Expressed Genes for Gene Perturbations
Set type: gene perturbation
Association: gene-gene associations by differential expression of gene A following perturbation of gene B
Measurement: gene expression by microarray

Increased expression (276):
GPX6, TBX21, CXCL1, PAK6, EHF, CEBPD, GLYR1, EIF2A, ZG16B, LHX3, CST6, SRGAP2, MRPS31, PNRC1, SEPTIN12, OSBPL5, RELB, KRTAP13-1, S100A3, APOBEC3C, FGF6, OSTF1, PSMB10, TMEM80, RAB37,
SREBF1, NANOS1, INA, CNIH3, SPAG4, B3GALT4, SLC22A24, TMEM161B-DT, APOBEC3F, P4HA1, ZNF484, MCM9, KLRC2, MGAT4C, ZNF311, SH2B2, LOC102606466, BST2, GBP2, KLRC1, CFP, WNT8B, TMEM231, CAV2, HSPB8,
ISG20, SEMA6B, FMR1NB, BIRC8, C1S, LXN, C1R, ACTG2, PTGES, HLA-DRB3, CALHM2, TIMP3, OASL, DRC10, HLA-DMA, TNK1, UHRF1, LINC00665, CCNG2, OTUB2, ICAM1, SCG2, KRT86, BNIP3, TPK1,
PLEKHO1, HCFC1R1, CPE, FAM20C, NDFIP2, LEFTY1, ZNF10, ADGRG5, CMKLR1, CDKN2C, MRPL45, SERPINB1, DDIT4, CRTAM, ZC3H12A, TGFBI, NCF4, ZNF410, CST9L, MFAP2, PDE8B, DHRS3, XIRP1, CD74, CCDC3,
S100A4, FGF5, TMEM132A, SHISA3, FGD1, ADGRG1, AIM2, SLC7A8, SESN3, FLJ44896, NNMT, IL11, TMEM71, HCG27, LOXL2, IFI27, SLC15A3, SMCP, HRG, PCBP3, TTYH3, TMT1A, RSRC1, HLA-DRB5, FAM181B,
METRNL, CFB, IGFBP1, SAT1, SOX4, CYP26A1, NFKBIA, PRKD2, STMN3, MRPS27, MED18, KRT81, STMN2, TNIP1, LINC00261, ACACB, TMBIM4, IFIT1, HLA-DRB1, LOC100130078, MARCKSL1, PENK, MESP1, CASP1, MCPH1,
C3, ASB2, CLDN7, FOXN1, GFPT2, SLC67A1-AS, GTF3C1, HLA-DPB1, PARD6B, CSH2, VCAM1, OR10A5, CD70, RRAD, RIPK4, CA9, SORBS2, GLE1, RHBDF2, NDRG1, KLF9, ETFDH, HID1, HLA-DRA, MECR,
COL18A1, PBX1, SPRY1, SORCS2, PECAM1, IFT25, IGKV1-5, TM4SF1, PRPH, SLC16A3, PGF, RNASE4, GGT3P, TUBB3, CALHM3, TNS1, SNED1, FUCA1, ADAM8, OR12D2, IREB2, KLRC4, NTN5, PDCD6, LDHA,
AZGP1, KLHL33, FRRS1, IL6, ZFP3, PRNP, GRAMD2B, CRLF3, RASD1, TMEM62, APOBEC3G, PLPP3, COL6A2, PTX3, TNFSF10, RAMP1, DDR1, GJB4, LAMB3, DMBT1, TLE6, KCNN4, CDH11, GDF2, ZAN,
HLA-H, IER5L, H4C16, ST3GAL5, ZSCAN22, HSPA1A, PLOD3, ZNF33B, PTGES3L-AARSD1, ARHGEF16, SMLR1, BCL3, UBALD2, COPS7B, MAP3K3, TCEA3, POMK, DNAJC12, SLCO4A1, HLA-DRB4, TYRP1, ACER3, CSGALNACT1, CTHRC1, IFIT2,
HLA-B, BBOX1, LOC100133130, HIC2, PTPN12, DLEU1, BMP4, KLRC3, NOX5, SYCP2, TSPAN9, IFIT3, TMBIM1, BDKRB2, OR6M1, RTP4, FAM187A, COL6A1, NR2E3, TRIB2, CEP97, TOR2A, PNPO, SUN2, TTYH1,
RBKS

Decreased expression (208):
RUSC1-AS1 HKDC1 LRRC58 ARK2C JAK2 CFAP97 AMELY ACTB ADAMTS1 SSBP3 ABCC8 ASNS EIF3A ODAD4 CTSG EGR1 SMIM3 CENATAC IRAK1 RABGAP1 F3 TEKT5 EXD2 SASH3 RPL9
SRXN1 COMTD1 WWP2 CTXN1 ZNF491 SFRP2 OPN4 ARRDC4 TBC1D32 SPATA33 UTRN TEX14 AGBL3 WDR3 MSI2 ANKRD1 MT1A ZNRF3-AS1 SIX3 BAZ2B NMRAL2P LOC100505570 SIN3B HBB MSX1
MIR503HG GPR174 KRT34 DNMT3A SLC9A7 MAPRE1 HAR1A EXOSC3 MVK ACOT11 ODC1 TPBG RRAGD MGC16025 LY96 HDHD5 MT1X SNORA70 PPP2R5B SPINK1 POLR1G POGLUT1 CCDC26 CMBL CDC37L1
SLC25A31 PRRC2C NEB LOC401320 CEP350 RNF180 TSG101 BDNF IGHD LHX4-AS1 GRHL2 SERPINE1 SEL1L3 NHS CCN2 GH2 SACK1H CYBRD1 UTP20 TRPC4 NKTR AKR1B10 CCDC136 HSPA8 TAF10
TXNRD1 PLS3 MYO15B SEMA5A KCNN3 MTDH NOC3L SLC7A11 EMC4 TMEM38A IL17A SMIM10L2A NKIRAS2 RBMXL1 HSP90AA1 PRTN3 ZSWIM6 LUC7L3 ZC3HAV1 PELI1 ZNF800 CAP2 ANKRD13C-DT DNASE1L2 MYH7
ATP6V1B1 ARL15 HOMER1 NAAA TSPEAR-AS2 PKIA FAM178B ABHD5 FAM219A DEFB129 GPATCH4 RGL3 MT1B MT1H LOC148413 GLA KRTAP2-3 RRP12 GARS1 SYDE2 ABHD14A DOCK4 CYP2B6 CHORDC1 RRS1
ZNF568 HMOX1 FECH PHACTR1 TRMT2B IQSEC3 PLEKHA5 NOP16 MARCHF4 CACNA1A EDN1 HSP90AB3P GORASP2 ERP29 PSAT1 INSYN1 LOC101928035 LCP1 PURA DPPA4 ALDH3A1 C2CD4B ADGRV1 CTH HSPH1
RPL23AP7 LINC01312 FOS CEBPE CCT6A2P ATP5PB EEPD1 PSMA2 POT1 MARCHF5 PIAS1 SPRR2D SNHG12 TFCP2L1 TAOK2 ABHD14B SKP1 IL6R AMIGO2 EBNA1BP2 GABRB3 GFOD1 SCG5 SGTA FTSJ3
MGARP SMC4 SULT1A1 TMEM222 GADD45B MAGEC2 CLPTM1 ANKFN1

Gene set: MTDH_DEPLETION_GDS3179_98_human_LM2 breast cancer cells
Study: GDS3179
Link: http://www.ncbi.nlm.nih.gov/geo/query/acc.cgi?acc=GDS3179
